Organism: Mus musculus
Source: Enrichr library TF Perturbations Followed by Expression
Set type: genes differentially expressed after knockdown, knockout, mutation or overexpression of the named gene
Resource: http://www.ncbi.nlm.nih.gov/geo/

Up-regulated or higher (202):
Gnat2, Crot, Alad, Akap11, Idh3a, Fnip2, Gckr, Smug1, Ttc5, Wscd2, Gabarapl1, H2bc21, Six6, Dnajb2, Jam3, Paqr9, Smim13, Cacna1h, Dnajb9, Elovl4, H1f2, Thsd7a, Slc49a4, Tcta, Pygm,
Slc1a7, Camk2b, Ccdc136, Gpat3, Pank1, Inafm2, Gzmm, Strip2, Dusp6, B2m, Psip1, Chgb, Apbb1, Ro60, Hk2, Rab13, Sptb, Chrnb4, Abhd14b, Plekhb2, Cckbr, St3gal3, Tusc1, Pnp, Megf9,
Vamp4, Kcne2, Tle3, Rerg, Nrcam, Trim17, Adcy2, Ankrd33, Acbd6, Spcs2, H2bc13, Rsl24d1, Lig1, Dph6, Mtnr1a, Elovl2, Rtn4rl1, Hexb, Slc6a6, Pink1, Tex26, H2ac25, Gpr155, CLCA3P, Trhde,
Smpdl3a, Ttr, Sphkap, Socs3, Rasgef1b, Usp2, Pde6h, Sv2a, Pde6c, Mab21l1, Bub1b, Rtkn2, Hopx, Rbp4, Mppe1, Ahcyl2, Gabarap, Morc4, Casp7, P3h3, Hey2, Ffar4, Dusp26, Gem, Arr3,
Mrps23, Ackr4, Inhbb, Elovl5, Guca1a, Snhg4, Harbi1, Cadm3, Olfm1, Fabp7, Nnat, Slc17a7, Scg3, En2, Pcp2, Egr2, Klf10, Homer1, Prmt8, Moxd1, Adrb1, Ampd2, Clu, Otx2, H2bc4,
Me1, Notch2, Mims2, Wwc1, Selenop, Epha8, Eif1, Gnb3, Riiad1, Vtn, Aplp1, Opn1sw, Mogat1, Rplp1, Klhl42, Tafa3, Slitrk6, Hspb6, Klhl5, Slc25a33, Ermap, Enoph1, GULOP, Galnt13, Ckb,
Ccdc73, Sptssa, Epha10, Otop3, Ube2q2, Dpcd, Pals2, Atp2b4, Svip, Plpp5, Ctss, Osgep, Usp46, Slc35g1, Gdpd3, Fkbp9, Rer1, C1qb, Tuft1, Insm2, Gas2, Gngt2, Cngb3, Arhgdib, Ifrd1,
Txnip, Otud7a, Prickle2, Prdm8, Arrdc3, S100pbp, Pard6b, Il18, Fmn1, Kctd9, Sdc4, Cltb, Map6, Eps8, Higd2a, Ly86, Guk1, Wdr31, Ehd4, Dusp5, Abcb4, Snrpd1, Ank1, Tasp1, Pcdha2,
Tvp23b, Spdyaos

Down-regulated or lower (237):
Aasdh Abca13 Dcc Abhd14a Adamts4 Akap12 Ap1s2 Ap2m1 Ap3s1 Arhgap21 Arhgap44 Atp11b Auts2 B3glct B4galt1 Basp1 Bex1 Bnip3 Brwd3 Cacna1d Cadm1 Cadps Cbln2 Cc2d2a Ccdc126
Ccna2 Cd164 Cd200 Cd24a Cdr2 Celf4 Cep164 Cfap210 Chdh Chodl Cnga1 Cngb1 Col6a1 Crabp1 Cryab Cryba1 Cryga Crygb Crygd Cst3 Ctnna2 Ctnnd2 Ctr9 Cttnbp2 Dach2
Dhcr7 Dhrs3 Dner Dyrk2 Dzank1 E2f3 Rho Ebpl Egr1 Elmod2 F2r Fat4 Fezf2 Fhod3 Fnbp1l Fos Fosb Frem1 Fstl5 Fus Fyco1 Gad1 Gad2 Galnt7 Gap43
Gca Gje1 Gldc Glra2 Gnat1 Gnb1 Gng2 Gng3 Gngt1 Gon4l Gpc2 Gprasp1 Gpsm2 Gria2 Grm7 Gsta4 Haus1 Hipk3 Hunk Ina Iqsec3 Isl1 Kcnc2 Kcnj14 Kdm1b
Lamp5 Lancl2 Nrl Ldhb Lhfpl6 Lmo1 Lrp4 Lrrn3 Fez1 Mab21l2 Man1c1 Meg3 Megf10 Mettl3 Miat Mical3 Mlf1 Mmd Mpp4 Mterf2 Myo9a Nadk2 Nalf1 Ndrg1 Ndrg3
Ndrg4 Ndufs2 Nefl Nefm Neurog2 Nfasc Nhlh2 Ninl Nipsnap1 Nr2e3 Nrbp2 Nsg2 Olfm3 Pacsin2 Pax7 Pcdh17 Pcdh7 Pdc Pde6b Pdgfd Pdk1 Pgbd5 Pik3r3 Pitpnm3 Pla2g7
Plekha2 Plekha6 Plpp2 Plppr4 Polg2 Pou4f1 Prkar2b Prkcb Prkd1 Psd2 Ptprd Pxdn Rai2 Ralyl Rbm20 Rbms1 Rbp3 Rbpms2 Rdh12 Reck Reep6 Ret Rgl2 Ric8b Rims1
Rnd3 Sag Robo1 Rom1 Rorb Rp1 Rpgr Rpgrip1 Rpl31 Rraga Runx1t1 Samd11 Samd7 Scn3a Scube3 Sec23ip Sema4g Septin3 Sez6l Shisa2 Sipa1l3 Slc24a1 Slc27a2 Slc38a6 Slc6a1
Slf1 Snhg11 Snhg14 Snx10 Spata1 St18 St6gal2 Stmn2 Sulf2 Synpr Syt4 Tdrd7 Tfap2a Tfap2b Tfap2c Tjp1 Tlcd3b Tmem130 Tmem18 Tmem198b Tmem68 Tmem86b Tmem87a Trim36 Trim39
Tspyl4 Tubb2a Tubb4a Vopp1 Wsb1 Xist Ypel4 Zfc3h1 Zfhx2 Zfhx3 Zfp57 Zmiz2

Gene list: NRL KO MOUSE GSE4051 CREEDSID GENE 2726
Study: GSE4051
